Set: Ingenol-3-angelate
Species: Homo sapiens
Database: Harmonizome dataset DeepCoverMOA Drug Mechanisms of Action
Link: https://pubchem.ncbi.nlm.nih.gov/compound/6918670
Set type: drug perturbation
Association: gene-small molecule associations by differential expression of gene following small molecule perturbation
Measurement: protein expression by mass spectrometry

High expression (98):
UPP1 TCIRG1 DUSP5 LAMC2 ZFP36L1 ITGA2 NRP1 IQCJ-SCHIP1 FAM110C NAV3 NAV2 LAMB3 FOSL1 SEMA7A DGKD PLAUR NFKB2 AGPAT4 BCAR3 SMTN APOBEC3B HAS3 PLAU DKK1 PARP8
APOBEC3D JUNB DUSP4 STEAP1 CPA4 CD59 GJB3 SERPINB1 MAFF NT5E NDRG1 OASL ARG2 FGD6 SPRY4 OPTN JUN PLEK2 ABHD2 ABTB2 NFIL3 SERPINB8 PHLDB3 SLC4A7 CASP4
CTSL STC2 AKAP12 GPAT3 CDK17 MAFK RELB TXNRD1 ICAM1 EPG5 TACSTD2 MICAL2 RFTN1 FERMT1 EFHD2 AMPD3 WDR45 TRIML2 ITPKC ERRFI1 HLA-B CDC14A HMOX1 ZBED2 AEN
GNAZ SBNO2 PITPNC1 SDR16C5 TBC1D8 SESN2 OTUB2 MTSS2 DNTTIP1 NAGS CELSR3 SERPINB9 RASA3 HLA-A CYBA PARD6B TSPAN5 HELZ2 RAP1B REL EHD4 ITGB1 GPRC5A

Low expression (99):
PRKCA, PRKCQ, PRKCB, PRKCG, PRKCD, SLC29A2, GDF15, IRF2, SLC1A3, MARCKS, CYP1A1, ADAM22, N4BP1, ARHGDIB, PEG10, ULBP1, ADGRG1, RHOBTB3, KITLG, FGFR1OP2, RNF13, BNIP2, BCAM, ABCC2, VSIR,
STEAP3, OGDHL, SNTB1, MARCKSL1, PTRHD1, NDRG2, SEMA6B, ZC3H10, PTPRS, EIF4EBP2, TNS3, ADD3, NEBL, FAM120C, EME1, SIK2, LTBP4, MBP, GLDC, CLDN3, TBC1D30, MDK, NR1D2, LTBP3, COL6A1,
LRFN3, KCTD12, TP53, AKT1S1, PALM, TRIM2, B3GALNT1, GPC4, SELENOH, ABHD17C, TESC, RNF146, RTN4RL2, KCTD18, SLC7A2, ACVR1B, RXRG, AJUBA, RBCK1, SLC1A4, STMN1, KDF1, PJA1, BCL10, BRD8,
COMMD3, PIH1D1, CD99, SRCIN1, EIF4EBP1, ZNF385A, FZD7, DENND5B, CADM4, KANK2, ALDH3B1, F2RL1, S100A5, SORT1, PDCD4, RHPN2, PHYKPL, PPFIA3, MMACHC, KPNA5, MLXIPL, ARL4A, AKAP6, ANTXR1
